YTHDF1
Homo sapiens, CM4AI KOLF21J CRISPRi Gene Perturbation Atlas, Harmonizome

Up-regulated genes (217):
ACR, ALDH1A2, ALOXE3, AMER1, ANKFY1, ANKRD53, ANKRD63, AQP1, ARL17A, ARPP21, ASAP1, ASB14, ASB4, ATG4B, ATG7, ATP2B3, ATP5PB, ATP6V0D2, AVP, BAIAP3, BBIP1, BCAM, BCL2L15, BMP8B, BRAP,
BTLA, C13orf46, C1GALT1, C1QTNF8, C9orf57, CA6, CACNA2D1, CCDC187, CCDC28B, CCN5, CCR8, CD300LF, CD58, CD79A, CELA1, CEP164, CGB2, CHODL, CHRND, CMC4, COPS5, COX7A1, CSTL1, CXCR4, DAB2,
DCAF4L1, DDC, DEFB131B, DLG5, DNM3, DSC1, DSG1, EBF1, EDEM2, EFCAB3, ELP2, EMB, ERICH6, ERMN, EXOC1L, F8A1, FAM3B, FAM3D, FAM90A1, FBXO39, FBXO7, FGF16, FGF21, FMOD, FPR1,
G6PC1, GAL3ST2, GBA3, GCKR, GCM1, GET4, GINS2, GJA1, GJB1, GLRA3, GLTPD2, GOLGA6A, GOLGA8T, GPR183, GPR22, GPR26, GPRC5C, H1-6, H2AC4, HAUS8, HEATR6, HES2, HES3, HHEX, HLX,
HSPD1, IFT57, IL1R1, IL21R, IL26, IL31RA, IL9R, IRAK4, ITGA8, ITIH2, ITSN2, JAM3, JSRP1, KCNA7, KCNE1, KLK7, LAMB3, LCN1, LCNL1, LCT, LHFPL7, LITAFD, LPO, LSR, MAP3K4,
MAP3K7CL, MAS1, MCF2, MCHR2, MEF2C, MGAT3, MOV10L1, MS4A15, NHP2, NKX6-1, NMUR1, NOTUM, NPIPA6, NR0B1, NR4A3, NRIP1, NT5C1B, ODF2, OR2A42, OR3A1, OR51A4, OTOP3, OXER1, PABPC1L2B, PADI1,
PDF, PGR, PLK5, POPDC3, PPARG, PRB2, PRR15L, PTPN7, RAB40AL, RASL11A, SEMA3G, SGCG, SH2B3, SH3YL1, SIX1, SLC22A24, SLC25A32, SLC5A7, SMLR1, SMPD3, SNAI2, SOX6, SPDYC, SPI1, SPMAP1,
SPMIP10, SSMEM1, ST7L, STING1, STX11, SUSD2, TAFA3, TAMALIN, TCAP, TCF20, TDRD10, TENT5A, TEX101, TEX12, TFPI, THSD8, TIGD3, TIGD5, TLR10, TM4SF19, TMEM151A, TMPPE, TNNI2, TOP1, TPST2,
TPX2, TRPM8, TRPV6, TSC22D2, TWF1, UBAC2, UGT1A8, ULBP1, UROC1, VGLL3, VPS35L, WDR38, ZNF575, ZNF750, ZNF831, ZPBP, ZRSR2
